Gene list: CPC006 MCF7 24H-pi 103 hydrochloride-11.1
Species: Homo sapiens
Database: Enrichr library LINCS L1000 Chem Pert
Set type: genes differentially expressed after treatment with a drug or compound
Resource: https://clue.io/

Up-regulated or higher (26):
- AKIRIN2-AS1
- AKR1A1 (aldo-keto reductase family 1 member A1)
- ALDH4A1 (aldehyde dehydrogenase 4 family member A1)
- ARID4B (AT-rich interaction domain 4B)
- ARMC1 (armadillo repeat containing 1)
- ATP5F1D (ATP synthase F1 subunit delta)
- BLK (BLK proto-oncogene, Src family tyrosine kinase)
- BRD3OS (BRD3 opposite strand)
- CDC14B (cell division cycle 14B)
- CLEC16A (C-type lectin domain containing 16A)
- DKK3 (dickkopf Wnt signaling pathway inhibitor 3)
- ENDOU (endonuclease, poly(U) specific)
- ENPP1 (ectonucleotide pyrophosphatase/phosphodiesterase 1)
- FPGS (folylpolyglutamate synthase)
- HLA-DRA (major histocompatibility complex, class II, DR alpha)
- KCNN4 (potassium calcium-activated channel subfamily N member 4)
- KLK3 (kallikrein related peptidase 3)
- LSM14A (LSM14A mRNA processing body assembly factor)
- MARS1 (methionyl-tRNA synthetase 1)
- MEAK7 (MTOR associated protein MEAK7)
- PPP2R5D (protein phosphatase 2 regulatory subunit B'delta)
- RAB3GAP2 (RAB3 GTPase activating non-catalytic protein subunit 2)
- TAFAZZIN (tafazzin, phospholipid-lysophospholipid transacylase)
- TMEM230 (transmembrane protein 230)
- TRAPPC13 (trafficking protein particle complex subunit 13)
- WWC2 (WW and C2 domain containing 2)

Down-regulated or lower (22):
AOAH, APBB2, ARHGAP33, B9D1, BAD, CD86, CHEK1, CTBS, DAXX, DNTTIP2, ERAP1, GRK3, HBB, IGHM, IPO13, OXCT1, ST3GAL5, STK10, TFDP1, TMEM268, ZSCAN18, ZSCAN2
